Organism: Homo sapiens
Source: Harmonizome dataset Tahoe Therapeutics Tahoe 100M Perturbation Atlas
Set type: drug perturbation
Association: gene-drug perturbation associations by differential expression of gene following drug perturbation
Measurement: gene expression by RNA-seq

Increased expression (100):
ELL2 GBE1 ITGB1 HOOK2 GOLGA4 INHBA RBPJ FAM13A MMAB OGA NALF1 PLOD2 ADAMTS6 TRIO DLG1 STC1 MARK3 CCNY VEGFA FNBP1L SPTBN1 HSPA9 DST ESYT2 COL6A3
SBF2 FHIP1A RORA CAMTA1 FNDC3B YTHDC1 NGLY1 JARID2 ATP13A3 PDPK1 UACA AKT3 RPS3 ZNF654 GPHN DNAJC3 SENP6 CRIM1 HLA-B RAB3GAP1 CDC42BPA DTNA MYO1B RLF NDRG1
UBE2K ARID4B SOS1 COPB1 VGLL4 KCNMA1 RB1CC1 SRSF11 USP3 HNRNPA2B1 ELP2 HYCC1 PTPN14 FYN SMAD3 SETD5 MEMO1 RNMT NFAT5 GARS1 NR6A1 TAF15 XPO1 NAV1 FBXW7
STAG2 SMARCC1 SPRED1 PNISR CERT1 HNRNPU LCORL PRKCA IARS1 MACF1 TTBK2 NSD3 NCKAP1 EPB41L2 IGF2BP2 DDX1 NPAS2 YWHAE CSDE1 PTEN OGT HIPK2 CNOT2 MAGI3 NFE2L2

Decreased expression (100):
GAPDH HSP90B1 FTL LMO7 MYO1E IFIH1 MDM2 S100A9 GRB10 SEMA3C CYP1B1 PABPC1 RAB11FIP1 MUC16 RSAD2 CD55 GPRC5A PTPN12 KYNU SAMD4A KRT17 SQSTM1 VIM P4HB ATP2C2
CEMIP MAST4 POTEF ERO1A ABHD17C ARHGAP5 ATOSA ANXA1 OASL FTH1 ITGA2 KPNB1 ANXA2 RABGEF1 EGR1 DDX60 YWHAZ ASH1L CPEB4 SLC38A1 KTN1 EPS8 STK17A ACTG1 CTNNA1
MGAT5 UBC SOX4 BTG1 SP100 SH3KBP1 EZR PLAUR SERPINB1 KIF13B LAMC2 CYTH1 KDM5B IFIT2 S100A10 RPS19 RIGI INPP4B AFF4 NCOA3 SAMD9 RAB1A ANTXR2 EPSTI1 TANC1
PITPNC1 XPR1 CEACAM6 MED13 HSP90AA1 CLINT1 PHLDA1 HSPA5 SLC71A1 SLMAP ITPRID2 CATSPERB CEACAM5 SMG7 RPL23 MKLN1 PDIA3 STAT3 ZNF609 CCDC6 FHIT KCNK1 BAZ2A GPCPD1 PHLDB2

Gene list: Daidzin_NCI-H2122
Daidzin perturbation in NCI-H2122 cell line (Tahoe Therapeutics)
